Organism: Homo sapiens
Source: Enrichr library L1000 Kinase and GPCR Perturbations
Set type: genes differentially expressed after knockdown, knockout, mutation or overexpression of the named gene
Resource: https://clue.io/

Up-regulated or higher (300):
DRICH1, LOC100131298, TSPAN31, GFUS, LMAN1L, NAGA, NRSN2, CZIB, HSPA4, NPVF, GGCX, RPL30, PSENEN, RPE65, RUFY3, KIR2DS4, PTTG1IP, SHBG, ATP8B3, RIOK3, NAP1L3, PSME3IP1, SCAND2P, ARNT, GABRB1,
SLC7A2, ATN1, TMEM74B, KIAA0509, B3GALT1, ZC2HC1C, USP46, LRTM1, DRC4, OPRD1, SOX1, AHDC1, NXPH4, MFAP1, DALRD3, SLC2A9, ZNF304, TUB, MAPKAPK5-AS1, MLLT1, NR2C2, METTL8, PCDHA5, DENND2A, ZNF557,
ADAM28, SETDB1, SLC30A1, PRSS22, PPBPP2, RGS13, POU6F2, PHEX, ARHGAP1, SP140L, DIPK2B, GIMAP4, INSIG1, LLPH, TMEM151B, HCG9, SNRK, GPR21, PLLP, MIP, NOL3, ZNF587, RFX1, PGAP4, DENND4C,
CEACAM4, ITGA5, LOC220077, SPIDR, ACTG1, DOCK3, ZFP30, AJAP1, GRIA3, GPR88, WNT3, TCEAL1, COQ8B, TIMM10B, ANG, APTX, CDKL5, FLJ20712, H4C7, INSL6, RASGRF1, SYT12, APAF1, USB1, IRF3,
TLR2, WWOX, AAR2, NEUROG1, CCZ1, CENPM, GSPT2, CRYGA, DPP6, TMEM11, DIXDC1, TBL1Y, TNFAIP1, OR11A1, CDC14B, ARHGAP26, PRKAG2, USE1, RGS7, PITPNB, ARAP3, GRM3, DMXL1, PTPRN2, TAS2R3,
PDZRN4, CAMK2A, FRAS1, FAM184A, LIMK2, PGRMC2, RRAGB, COQ10B, DDB1, ACVRL1, KMT2D, SLC22A7, NMI, SORBS3, CD44, RUNX1T1, OSBPL7, EFHC2, WNT5A, BCAP31, FZD9, MSMB, UBE2B, CACNA1E, GNAI1,
KCNK10, KLHL12, ESRRB, RBM15, HCCS, ICOSLG, CBL, TMEM165, PMFBP1, OR3A1, ATP1A2, MMP17, CD1C, TRPC2, LENEP, NSF, WNT4, GPC1, PREP, FKBP4, FER1L4, ATG12, ANP32A-IT1, RBFOX1, TRPV5,
ST8SIA5, TMEM8B, SPG11, DLG2, AKAP10, GRINA, PLA2G2F, ZFAND3, SLC39A1, RAB4B, CASP4, RANBP17, ASMTL-AS1, SLC1A3, FBXO3, RAX, TUBA3D, STAM2, DNAH3, RGS20, RPL23, RARS1, RIN2, MAPK8IP1, ZCCHC10,
ADGRB3, DCTN4, FGFR1, ZNF287, GPR75, GPC5, KCND3, SMAD2, FAM215A, PCDHA9, RBX1, IDH1, GPR68, RAB8B, PBOV1, DNM1, FAM149A, NEK9, CSH1, SQOR, ELP6, COL9A2, LAMA1, FAM20B, PPP1R37,
RPS8, GJA3, ZNF337, ZNF221, ZNF440, PSG7, ZFHX3, CINP, TPM1, LOC647070, IRF2, ACACA, CST2, GMPR2, LY6G5C, TMEM39A, CD1A, CDH3, CSF1, CREB3, PLA2R1, GRHPR, FYN, CYP46A1, FAM76A,
CHAT, GAST, NPM1, THG1L, LINC00652, TASL, ABCG1, SLC2A6, CGRRF1, HSPB6, ZNF839, ZNF471, LYRM2, KIF5A, NMUR1, SLC6A11, LMX1B, FCGR1BP, IDS, BCO1, OR10J1, ZMAT5, DDO, PDGFD, TTF1,
SERP1, CELP, ERN1, MYOM1, YIPF2, DYM, MINDY2, GRM5, IKZF1, GPLD1, BTAF1, CORO1B, ALOX12P2, KLHL35, GJA5, NEU3, NLK, CRY2, SRR, HSPB3, TRIM16, SCRT1, ARHGAP28, IL12RB1, MEIS3P1

Down-regulated or lower (300):
AARSD1, ACADS, ADAMTS6, ADGRE5, AKAP9, ANKRD36BP2, ANKRD40, AOC2, APOL5, AQP6, ARAP2, ARHGEF11, ARHGEF2, ARMC9, ARMCX4, ASB13, ASB8, ATF7IP, B3GALT5, BBS7, BMS1, BORCS6, BPNT1, BYSL, C11orf21,
C14orf93, CABP2, CAT, CCDC134, CCDC25, CD27, CDC25A, CDC42BPA, CDK5R2, CEMIP2, CHAF1B, CIAPIN1, CISD1, CNGA1, CNTN6, COA1, COIL, COPS7B, CROCCP2, CUEDC1, CWH43, CXADR, CYP2A7P1, DDR1-DT, DECR2,
DLEU1, DNAAF5, DNAJC12, DNAJC9, DNMT1, DUS1L, DUS2, DYRK2, EDNRB, EIF2B1, EIF3B, EIF4G2, EML1, EMP1, EPPIN, ESPL1, ETV3, EXOSC9, FAH, FAM234B, FASTKD2, FGF21, FUT9, G6PC1, GATA3,
GBA1LP, GDF15, GDF3, GEMIN8, GFER, GFOD3P, GHSR, GIPC1, GJD2, GLP1R, GLRA1, GNAT1, GOLGA6A, GP5, GP6, GPR32, GPR45, GRIP1, GRM4, GRTP1, GTF2F2, GTPBP4, GYPA, GYPB, H2BC10,
HADHB, HAND2, HCRT, HERC4, HIF1A, HNF4G, HTR1D, IBSP, IFNA2, IGHG1, IGLL1, IL24, ILKAP, INTS15, KATNB1, KCTD2, KLK12, KPNA3, KRT38, KRT8P12, KRTAP5-9, LARP4, LILRA1, LIMK1, LINC00328,
LOC57399, LRPPRC, LRRC19, LRRC8E, LUC7L, MAGEB4, MEPE, METTL1, METTL13, MFNG, MINK1, MIR600HG, MLANA, MMP20, MRE11, MROH9, MRTO4, MUTYH, MZB1, NAA38, NACA, NACA2, NAGLU, NALF1, NCBP1,
NIN, NKX6-1, NMD3, NME1, NOL11, NOP14, NOP16, NPAS1, NPY1R, NPY2R, NSMCE4A, NUDCD3, NUDT7, NUMA1, OPA1, OR1G1, OR2H2, ORC5, OS9, OTOR, OTUD7B, OXA1L, PA2G4, PAPOLG, PCDHGA11,
PCNX4, PEG10, PERP, PFKFB2, PGAM2, PHC2, PIBF1, PIK3CB, PIK3CD, PIP4K2C, PLXDC1, PNLIPRP2, POFUT2, POU2F3, PPFIA4, PPP2R5A, PPRC1, PPT1, PPY, PRMT8, PRSS21, PSMC4, PSME3, PTGDR, RANBP10,
RASL10A, RB1, RBP3, RFC4, RHOT2, RNF126P1, RNF19A, RPAP3, RPL18, RPL22, RPL32, RPS20, RPS23, RPS24, RPS6, RRP1, RSU1, SAFB, SCLY, SDHB, SERGEF, SIX5, SLC17A3, SLC18A1, SLC23A2,
SLC25A21, SLC25A42, SLC26A1, SLC26A10P, SLC4A2, SMARCA1, SMG5, SMG7, SMIM2, SMO, SNRNP70, SNRPD1, SNRPF, SNTB2, SQSTM1, SRRT, ST8SIA2, SYCP1, SYP, TAS2R4, TAS2R9, TEX41, THNSL1, TIMM8A, TJAP1,
TLL1, TLX2, TMEM144, TMEM238L, TMEM43, TNK2, TOP3A, TOP3B, TP53AIP1, TPD52, TPH1, TPPP, TPTE, TRAP1, TRAV8-3, TRGV5, TRIB1, TRIB3, TRMT1, TSFM, TUBD1, TUSC2, U2SURP, UBFD1, UBL4A,
UBXN6, USH1C, USH2A, USP39, USP49, UTP18, VASH2, VPS16, VWA1, WRAP73, YEATS4, ZAP70, ZBTB17, ZFHX4, ZNF174, ZNF3, ZNF322P1, ZNF500, ZNF506, ZNF550, ZNF556, ZNF613, ZNF702P, ZNF835, ZSCAN16

Set: MRGPRX4 knockdown 96h HEPG2
